# CPC014 PC3 6H-BRD-K52911425-10.0

Organism: Homo sapiens
Source: Enrichr library LINCS L1000 Chem Pert
Set type: genes differentially expressed after treatment with a drug or compound
Resource: https://clue.io/

Up-regulated or higher (41):
NRSN2, MFSD1, IPPK, RELB, NRTN, KBTBD11, ATP6V0E1, AGK, ADAM23, TFDP1, ZNF329, CCNC, CAPN10, EDEM1, NOS3, CCT6A, GYS1, ALG12, RSU1, MRPL24, PDGFRA, ATP2C1, CGREF1, PRAF2, HK1,
APAF1, DUSP22, AKIRIN2-AS1, AKR1A1, IDH3A, TCP11L1, CTSL, ADAM17, FERMT2, DENR, BHLHE40, EBP, VAV3, P2RY2, MVB12B, NNT

Down-regulated or lower (51):
PTPRK, ATN1, DSG2, FTCD, RPL39L, COLGALT2, FKBP4, RFX5, AP1M2, DAG1, HSPH1, CLDN7, IGHM, EPB41L1, BSPRY, DPP6, ATP8B4, GFRA2, CBFA2T2, ANXA11, BATF, DRAM1, KLHL21, ABHD2, RXYLT1,
HCG4, CHI3L1, DICER1, ATF1, GGTLC2, CSRP2, COBLL1, EED, EIF4E2, MELK, NPC1, GZMB, CSRNP2, FBXO9, PPP2R5D, EIF5B, NREP, AIP, TMCO1, SH3BP5, NAXD, MRPL19, CALML4, ERG, COL11A2,
ACRV1
